LJP008 HEPG2 24H-sirolimus-10
Homo sapiens, Enrichr library LINCS L1000 Chem Pert

Set type: genes differentially expressed after treatment with a drug or compound
Resource: https://clue.io/

Up-regulated or higher (81):
CYP1A1, NT5E, GLRX, AOX1, SQSTM1, GPX3, LRRFIP1, PHLDA1, ALDH1A3, CD24, G0S2, SERPINE1, NFATC3, DUSP6, GADD45B, ITGB5, CCN1, TGFBR2, ICAM1, CLEC2B, F2RL1, ITGA5, VCAN, MT1X, FABP4,
LRP10, SMAD3, NEDD4L, LPP, TM4SF1, ARHGAP29, CRYAB, CXCL14, TNFRSF21, ADH1B, IFI6, DUSP1, CCN2, TGFBR3, LGALS1, INHBA, SH3BGRL3, EIF1AY, TUBB6, EGR1, CHRDL1, NPIPB3, GRB10, GHR, THBS1,
GALC, LAMC2, KLF6, AKR1C2, COL1A1, DKK1, MAPKAPK2, PALLD, TAGLN, CITED2, ADIPOQ, CALD1, FN1, SRPX, TPM1, MT1H, HTATIP2, MT1F, AKR1C1, CLTB, MT1HL1, MT2A, APOD, SULT1C2, LYVE1,
MT1G, MAP1B, MVP, STOM, MT1E, TXNRD1

Down-regulated or lower (59):
KRT20, FCER1A, IGKC, CX3CR1, IGHM, B3GNT1, IGKV1-5, RGS5, IGHD, HMGCR, DDIT4, S100A7, JCHAIN, FOXF2, CTNND1, EDNRA, PI3, SCD, ID4, TARP, HMGCS1, XIST, NTRK2, TOP2A, KCNJ2,
FRY, SPON1, IL13RA2, MPC2, DHRS2, GTPBP8, CD300A, IGSF6, ITM2C, ACAT2, CETN2, CXCL10, HMOX1, IRF8, TBC1D9, HLA-DQA1, KCNN3, PEG3, H4C3, SQLE, MSMO1, HMGCS2, CEACAM7, IGLV2-23, HEY1,
CA2, SLC4A4, RGS1, HTRA1, WNT5A, KMO, FXYD3, TCTN1, ANKRD46
